Organism: Mus musculus
Source: Enrichr library RNAseq Automatic GEO Signatures Mouse
Set type: genes differentially expressed between conditions of a GEO RNA-seq study

Up-regulated or higher (250):
1110032F04Rik, Aars1, Acot7, Adap1, Ahcy, Ahcyl, Anln, Anp32b, Arhgap11a, Aspm, Atad2, Atad5, Rad54l, Aurka, Aurkb, BC030867, BC055324, Birc5, Brca1, Bub1, Bub1b, C1qbp, Cad, Casp3, Ccdc50,
Ccna2, Ccnb1, Ccne1, Ccnf, Cdc20, Cdc25a, Cdc45, Cdc6, Cdca2, Cdca3, Cdca5, Cdca7, Cdca8, Cdk1, Cenpe, Cenpf, Cenpm, Cenpn, Cep55, Chaf1a, Chchd4, Chek1, Chtf18, Cip2a, Ckap2,
Ckap2l, Ckap5, Cks1b, Clspn, Cyp51, Ddx1, Dennd4a, Dhcr24, Cit, Dhfr, Diaph3, Dlgap5, Dnmt1, Dtl, Dut, E2f1, Ect2, Ehd4, Eif4ebp1, Eme1, Ercc6l, Ero1a, Esco2, Espl1, Exo1,
Ezh2, Fanca, Fancd2, Fen1, Fignl1, Foxm1, Gapdh, Cycs, Got2, Gtse1, Gzmb, Hat1, Hells, Hirip3, Hk2, Hmbs, Hmgcr, Hmgcs1, Hmmr, Iars1, Idi1, Il12rb1, Il12rb2, Incenp, Ipo5,
Irf4, Irf8, Kif11, Kif14, Kif15, Kif18b, Kif20a, Kif20b, Kif22, Kif23, Kif2c, Kif4, Knl1, Kntc1, Kpna2, Lig1, Litaf, Lrrc59, Lyar, Mad2l1, Mars1, Mcm10, Mcm2, Mcm3, Mcm5,
Mcm7, Melk, Mif, Mis18bp1, Mki67, Mms22l, Mrpl45, Mthfd2, Mybl2, Myo1c, Myo5a, Nap1l1, Ncapd2, Ncapg, Ncapg2, Ncaph, Nefh, Nop9, Nsd2, Nucleolin, Nuf2, Nup107, Nup133, Nup205, Nup37,
Nup93, Nusap1, Orc1, Pals2, Parpbp, Pask, Pclaf, Pdap1, Pgam1, Phf19, Pif1, Plk1, Plk4, Pola1, Pold1, Pole, Pop1, Ppa1, Ppil1, Prc1, Prim1, Prr11, Psat1, Psmc1, Psmd1,
Rad51ap1, Rcc1, Recql4, Rfc3, Rfc5, Rfwd3, Rnaseh2b, Rpn1, Rrm1, Rrm2, Ruvbl2, Scarb1, Sgo2a, Shmt1, Shmt2, Ska1, Ska3, Slc19a1, Slc25a1, Slc25a13, Slc29a1, Slc43a3, Slc7a5, Slc9a5, Smc2,
Smyd2, Snrpa, Snrpd1, Spag5, Spdl1, Sqle, Ssrp1, St6galnac4, Stil, Stk39, Stmn1, Suv39h1, Tacc3, Tbkbp1, Tbx21, Tdg, Tfdp1, Tfrc, Thop1, Ticrr, Timm50, Timm8a1, Tipin, Tk1, Tmem97,
Tnfrsf4, Tnfrsf9, Tomm40, Top2a, Tpx2, Traip, Trip13, Ttk, Tuba1b, Tuba1c, Tubb4b, Tyms, Ube2c, Uhrf1, Umps, Ung, Vdac1, Blm, Wdhd1, Wee1, Rad51, Ybx1, Ybx3, Zmynd19, Zwilch

Down-regulated or lower (250):
Rhob, Rigi, Rnaset2b, Bach1, Mast3, Ampd1, Camk2b, Add3, Map4k2, Elf2, Sfxn3, Il17ra, Ldlrap1, Plcxd2, Arhgap4, Klk8, Tprg1l, Ccr9, Akap8l, Smarca2, Ptpre, Lgals8, Acvr1b, Cd7, Rassf2,
Ggt1, Trim13, Clk1, Zfp236, Slc9a9, Irf9, Dop1a, Mylip, Pacsin1, Cd55, Stk10, Mafk, Gramd1a, Arhgap27, Rasal3, Rflnb, Trdc, Gm17131, Btg1, Rasgrp2, Slc2a4rg-ps, Mdm4, Pan3, Itpkb, Peli1,
Lef1, Osbpl5, St6gal1, Ahdc1, Hbp1, Kansl1, Gadd45a, Rapgef4, Atp8a1, Hexim1, Plcb2, Sema4b, Il6st, Trib2, Prkcq, Stk17b, Ppp1r13b, Ints6l, Pde4b, Vps13d, Chd3, Arhgef11, Itgae, Cd37, Chkb,
Arhgap25, Tnk2, Dusp1, Dmtf1, Pnpla7, Ets1, Phf11c, Entpd5, Gmfg, Cd53, Med13l, L3mbtl3, Klf11, Per1, Rnf167, Slc12a7, Dop1b, Ccnl1, Ppp1r15a, Cited2, Dtx1, Kmt2c, Foxo1, Parp6, Mideas,
Chd6, Atosa, Ssh2, Tcp11l2, Pkd1, Smpd5, Adgrg5, Zfand3, Ttc28, Dusp10, Gm13722, Plec, Herc2, Rnf166, Epc1, Ap3m2, Vsir, Akap13, Vamp2, Timp2, Dgka, Trim56, Irs2, Wdr37, Nckap5l,
Brwd1, AC149090.1, Slc49a4, Itpr2, Gimap8, Prex1, Phf1, Il27ra, Zcchc7, Bcl9l, S1pr1, Smpdl3a, Tiparp, Cyp4f13, Kbtbd2, Sgk1, Hcst, Trim26, Klf3, Fam193b, Stk38, Plekhg2, Atp10d, Klhl6, Vipr1,
Arhgef18, Rpgrip1, Ypel3, Myl12b, Rictor, Susd6, Zfp652, Map1lc3b, Gm17132, Sh3kbp1, Rusc1, Kdm7a, Senp7, Bicra, Gm3052, Gabbr1, Prdm11, Rapgef2, Hid1, Junb, Rcn3, Eml5, Sidt1, Mcoln1, Syne1,
Rnf144a, Fam117a, AW549877, Klhdc1, Ikbke, Atf7ip, Gramd4, Lats2, Tnfaip3, Gripap1, Ctsa, Tdrp, Gpsm3, Cflar, Rgl2, Tlr1, Axin2, Lbh, Vps13c, Iqsec1, Plgrkt, Gm45038, Afap1, Pde2a, Clcf1,
Macf1, Patj, Sbk1, TAZ, Arhgef1, Sipa1l2, Tpt1, Sik1, Smurf1, Cbx4, Pcmtd1, Rara, Pced1b, Jun, Ccpg1, Prkd2, Arrb2, Tle3, Gm11346, Zbtb10, Rgs2, Klf2, Ifi213, Cd72, Kmt5b,
Igfbp4, Gm42785, Slc60a1, Kcna2, Abtb3, Adamts10, Rhobtb2, Zbtb4, Spty2d1, St3gal1, Plekha6, Etv3, Kif1b, Ier2, Pag1, Tob1, Ifi208, Rab33b, Maff, Cd8b1, Il6ra, Smad7, Pnrc1, Gpr183, Nrbp1

Set: Il-21 Tumor-Reactive Anti-Pd-1 Antibody GSE164093 1
Study: GSE164093
